Organism: Homo sapiens
Source: Harmonizome dataset GEO Signatures of Differentially Expressed Genes for Viral Infections
Set type: virus perturbation
Association: gene-virus associations by differential expression of gene following viral infection
Measurement: gene expression by microarray

Increased expression (300):
RBAK KIAA0319 DYNLT2 KRT31 SLC8A2 ABCA11P SFTA1P UBE2V1 UBE2D1 YBX1 MXRA7 ZBTB38 ELOA SENP6 RFK STAG3L2 ANKRD42 YWHAE VAMP3 HBEGF MSH4 ASRGL1 CDH16 ZNF92 TMIE
KRT27 POTEM TMEM63B APH1A ADAMTS6 TLE1 KLHL11 ARL5B MXD1 PGC RYBP SYCP3 SSH2 MAGEA9 NETO2 CKS1B LYAR KRABD5 LARP4 LOC100287869 ODC1 WDR48 LOC729887 UBR1 SBNO1
PPM1D BAALC ZNF654 TAF3 ATP6V1G1 SKA2 CHD2 LAP3 THAP2 MYOZ3 FNIP1 SGPL1 HEXIM1 SRARP TTC32 NAV2 TPH2 CEP76 RSPH10B LOC114224 DLX2 IQUB AFMID HIGD1A WIPI2
MKNK2 IL24 GARIN1B YY1 IRX5 BMI1 LTV1 LOC646626 NUP153 ACSM2A GNG10 MRPL11 RGS16 SNAI1 SNX32 FAP MLLT11 BTBD18 DNAJC8 UQCR10 GASK1B PTGDS EGR2 METAP2 LACTB
HOXC9 MCFD2 IL2 FGF9 F7 NBPF3 IDI2-AS1 C5orf22 BBLN HNRNPK PMS2P5 SCML1 ARHGAP15 NPTX1 CDK13 LAG3 CBFB IFIT2 ATF5 SLC31A1 CPT1C HBS1L DNAH14 PDE1A MTDH
SNORA70 CFAP68 UBE2Q1 HSPB9 SPDYE3 RNF141 POLE4 SLC25A36 RC3H2 CXCL10 DPY19L2P2 ZNF615 TRIM43 CFAP184 DCAF12 RP9 POTEE SRP72 SNIP1 GATA3 ABT1 OASL SLC16A9 DCN GDPD4
SSR1 ACTA1 MNX1 HP IL6ST CFAP144P1 ZNF547 CENPH PMP2 FAM209A GOLGA6L6 PUS3 S100Z KIAA0586 VGLL3 RBBP6 ACSM2B CHMP3 SNHG8 TENT5C HSPA6 B3GALNT2 SLC1A3 HNRNPA3 IFIH1
KRTDAP TNNT2 MSX1 DCP1A SLA DDR2 EIF2A LINC02880 ZNF500 NDUFA7 VEGFA ZNF286A KRT37 B4GALT3 NAP1L5 AVIL CYP26B1 HCST SRRT TNF OR4S1 TWNK CD274 RGS2 APOA1
UROS KIF9 GPHRB FGF18 ANKRD12 PPM1K BCL10 LOC100507191 CFAP53 DLL1 RNF130 LONRF3 NUFIP1 POLR2J4 NUDT14 TMED6 RPF1 DNAJA4 NR4A2 POMZP3 CD83 KANSL2 ZNF331 LOC100506470 RASGRP3
ATP5ME ISCU PPP4R2 ZNRF2P1 IL23A RNF44 SPACDR ARL1 GTF3A KRT34 LOC399815 EFNA2 CRIPTO P4HA3 CFHR1 MAP4K5 LASP1NB TOMM34 TMPRSS11F NOL8 LSM3 NEK11 UTP23 FGF1 ISL1
KLRA1P MYO1F LMLN PTP4A1 CDC42EP3 CEP20 BRIP1 CGAS NPR2 FOSB DNAH12 KDELR2 MAFB FGF7 MIR17HG ADAM32 MYH6 FOXM1 STK4-DT BPNT2 CREBL2 CDKN1B OTOGL METTL9 MT1X
GUK1 THAP12 SUB1 ERVW-1 ATMIN PPP4R1 STK25 MIER1 POLR2F PAPOLG CELF6 MPP4 MT1B HDAC9 NAA50 RBM25 SPDYE2 UBL3 SLC17A8 NPAS4 TTC23L TLL1 TET2 TAL2 CLPTM1L

Decreased expression (300):
GLB1, PDXK, TP53INP1, ZGPAT, ELF4, CCPG1, EIF3J, ZNF512B, LOC100288798, HEXIM2, CALCOCO2, DBN1, GTF2IRD1, SERPINB1, WDR75, CTIF, WIPI1, ZNF251, PLEKHH2, TP53BP2, CCNO, ZNF280D, PPP2R5E, OR7E91P, ERBB3,
VIM, GNPNAT1, KCNJ2-AS1, SEMA6A, SH3PXD2B, LRRC1, RADIL, LOC401052, FIRRM, PDCD6IP, ABCC9, DIRAS1, PRELID3A, MACC1, SMYD4, ACTR6, ZNF780A, F11R, CTDSP2, ATP13A4, DYNC1LI2, COG8, COL4A4, GAD1, C2orf68,
KRTCAP3, ADGRF1, SLC10A4, TBC1D9B, ZNF594, SSR4P1, PGCKA1, PCDHGA8, HAUS3, ATP6V0E2-AS1, LGALS8, RRS1, TRIM27, GTPBP4, RHOU, FDPS, AFAP1, VIPAS39, BTBD8, DOCK4, BAG2, LRRC8A, FOXJ2, ABCC4, CIT,
RAI1, WDHD1, C3, ANLN, DDAH2, ANG, EIF1AD, KICS2, EPN3, ZNF416, INPP5K, ERMP1, TGOLN2, PTPRR, ACP3, DLGAP4, ZFYVE26, SERBP1, VPS41, MED20, DYNC1I2, VPS13D, GEMIN4, RAB15, CDK6,
RCL1, ESCO2, RTN4R, CUX1, GOSR2, TSEN34, PSMG1, SAXO6, CHMP4A, PMPCB, STK39, CSTF1, CHST15, CD164, CHD9, EIF1, MALSU1, SLK, AREG, EXOC1, ARHGAP28, RCCD1, CCT6A2P, TRIM41, KLHL9,
FAM156A, HNRNPUL2, ECT2, KDM5A, PML, EEF2K, BHLHE41, TCN1, RAB43, MBD6, SKAP2, CYP24A1, RAB11FIP4, MORC2, RASGRP1, CRTAP, CHTOP, KDM4C, AP1M1, GEMIN6, CENPI, PPIP5K2, TRPT1, SRSF5, RASSF4,
BSN, PIGM, PAIP2B, SLC46A3, MMP16, HERC2P2, ALDH1A3, ZNF707, RHBDF2, CEP164, DYRK3, TEX19, TTC39A, ZNF142, PPP2R3A, ELP1, SPICE1, HILPDA, EMG1, ELL, FAM162B, ISCA2, MSL2, GPANK1, CFB,
AGFG2, THRAP3, DHX32, TRAPPC12, B3GALT4, KLF3, METRNL, MOCS1, RABGGTB, LOC100131053, LINC00525, CLK3, RNF32-DT, RHPN1-AS1, NEURL3, MAPRE1, RNF214, CDCA7, ANXA11, LOC100507217, PLEKHA7, RRAGB, ZNF445, ARHGEF10L, KATNBL1,
LOC388242, KTN1, PDE4A, CYP4B1, HIP1R, OXGR1, FNDC3B, RNF114, PCYOX1L, HOXA4, PRSS16, OCRL, RTL6, BRCA2, SNAP47, FITM2, GLOD4, PROS1, DENND2D, ZSCAN20, SLC49A4, POU2F1, FYCO1, IMMT, NPHP4,
AP3S2, MINDY1, NSUN5P2, EPOR, PROM2, RAB39B, NYNRIN, COG4, CEP126, ZC3H6, ZNF48, FMNL3, ZIC1, SEC31B, KDM3B, PMEPA1, CD84, RUNX3, TMTC1, HSD17B7, MSLN, TRIM8, PRPF38A, ZC3H15, FARP2,
ECE2, ZNF484, CEP72, TAMM41, UTP18, ATG16L2, ZNF248, SPSB1, ZNF641, ZBTB3, DPY19L3, RGL3, DMD, MYB, PDCD4, UGGT2, DESI1, HTR1E, SPOCK3, UBC, SLC2A1, DCAKD, PTPN23, OBSL1, TMEM92,
HLTF, PEX11B, LOC728743, KRTAP1-1, RNF149, DEPP1, GMPS, PSMD12, TRIM68, PSMC6, CTNS, RBM19, ORAI3, SMNDC1, FBXO2, FAT1, NTN1, CEMIP2, SIRT3, RELCH, ATG7, SYNE2, OTUB2, DTWD1, MRPS14

Set: A-Vietnam-1203_CIP048_RG3-2004(H5N1)mutPB2-627E_24Hour_None_GSE43203
Study: GSE43203
Link: http://www.ncbi.nlm.nih.gov/geo/query/acc.cgi?acc=GSE43203
